Perturbed factor: TFAP4 (DataSet_01_295)
Species: Homo sapiens
Database: KnockTF
Method: differential expression after knockdown or knockout of a transcription factor or cofactor; direction is not given

Most changed genes, in the source's order (500):
NEUROD1 SERPINF1 MSN POU4F1 COL4A2 PXDN MIRLET7D CMTM8 COL4A1 GAS5 ARHGEF26 MIR302B GOLGA8A ZIC1 PRRT2 PTGFRN SNORA72 ZDHHC11 PGR PITX1 FLJ42627 PDIA2 ZNF785 COL21A1 SGIP1
EMP2 PABPC1L TNFRSF1B ANKRD36B SUSD4 INSM1 PABPN1 PLCD4 GPR158 LMTK1 CORO6 FBXW8 LRP5L SPINK5 SDC1 MRC2 TMCO6 COL5A1 CBX2 ARL10 CCNL2 ZBED3 NCALD NUDT16 SULF2
TAF1C FBLN1 PAQR6 CCBE1 IRF9 TSPAN18 COG8 SEZ6L CCDC121 PPP1R9B NRG3 LOC646762 MLLT6 MAN1C1 AHSA2P PYGL SSTR2 RAI14 MAVS ACIN1 ZNF594 SULT1A2 SAMD11 TRIM52 EIF3C
ZNF132 LOC100289019 PODXL HMGN5 LTBP1 SOSTDC1 TAF1D EPB41L3 STK36 JAG2 SLC29A4 COX17 PDGFRB ZNF513 BMS1P1 VSTM2A CEP152 PMP22 ANKHD1 TLCD3A KLF15 DNM1 GATD1 LAMB2 PHF2
ADGRA2 ITGA4 CCDC150 LOC153684 MT1F ADCY7 DENND4B MPV17 NDRG1 KITLG SLC18A3 ATAT1 PPL ZNF436-AS1 CCDC78 TJP2 LINGO1 MTSS2 RNF19B HYAL1 MAST1 ZNF595 LTK PDPK1 ZBTB48
CIZ1 FCSK MLKL SATB2 CCDC142 NOP14 MICAL1 STARD9 EME2 CCDC136 MATCAP1 CRIP2 ROR2 RFPL1S ASPSCR1 CALHM2 PLXNB2 MIAT PPFIBP2 SGSM2 LFNG ZNF621 WDR90 PASK ZNF692
ZDHHC8 GNPDA1 FKRP ZNF276 BDKRB1 ATF7IP2 PKDCC CAP1 CLK1 LY6S-AS1 SLC35A4 TTC31 GPSM1 METRNL RBM4B CUL9 IQCE ASB1 PARP6 SCARA3 LOC100190986 SEMA4B TCAF1 PDE1B HSF4
HLA-B FBXO17 MT1X HAMP CHRM1 DOK3 RPL36A TUT4 SLC37A3 TMEM177 RSKR RNF157 REEP4 S100A11 CDC42EP4 MLXIPL L3MBTL3 JSRP1 PRORP MAP3K14 MC1R FITM1 GABPB2 FOLR1 OLFM1
TMUB2 ADCYAP1R1 FZD1 CTSO GALK1 SEMA3E AOC2 DHRS11 RAP1GAP ZNF75A KHDC4 ACADVL HCN3 MEN1 AKR1C1 ARVCF ACTA2 PEX26 CIC ARHGDIG RPL32P3 RNF144A CLK2 RFPL3S TSGA10IP
ZCCHC24 ADRA2C CMTM7 ZNF512B CIDEA DENND3 OGDHL TIFAB TCOF1 ADAMTS16 MT1H VHL ABL1 NHSL3 CTRC ATP5MF IFI35 LPCAT4 RBM5 TMEM119 COL6A1 IL27RA THBS2 LDLRAP1 TLR5
RASSF1 WDR19 ANKRD13D ZNF628 MAD1L1 ANKRD13B DENND2A VAMP1 NACC2 DIPK1A SOD2 CCDC86 UAP1L1 SLITRK1 GDF2 ZAR1 TEAD3 GNL3 TNFRSF21 KDM5C CHST3 IGSF9 GLIPR2 ADPGK CXCL12
S100A3 DOC2A CTSK BHLHE40 UHRF2 SLC7A6 BTN3A3 NAGLU CBLN1 ULK1 PLEKHH1 PRODH2 ZNF687 XRCC2 SEZ6 POLE MUTYH MOB2 CYB5D1 SH3KBP1 SLC9A8 SNAI2 MAN2A2 IGDCC4 RRP9
SDC3 LENG8 DENND2B PAXX TRIM16 CBX1 UBTF CCHCR1 SLC37A1 PLAT ZFP3 NUMB MCAM CNTNAP5 ZNF789 SLC22A1 ZNF862 HIP1R CNNM3 COX4I2 USP54 NRARP LRRC14 SEMA6C UPK3B
CCDC87 TRIP6 TMEM150C RHBDL3 PRR5 SIN3B CERK BTN3A1 DCHS1 APOL3 ARHGEF19 POM121 SULT1A1 CDK5RAP3 MAF1 ENGASE FAM171A1 HOTAIR NISCH RHOBTB1 PLEKHA6 LDB3 ZFYVE26 PPP2R2D NBR2
FCRLB SYNC C8orf44 POLM METTL3 IFT172 HMGCLL1 CEP68 LMTK3 DGKK APBA1 TLX1 UGT2B15 IP6K3 GRIK3 TSC2 RBM38 AKR1C3 NEU1 ZDHHC5 RPS6KL1 LOC284023 CROCCP2 SURF6 ZNF74
PPRC1 SCN5A MDC1 RHBDF2 SLC25A34 ALDH18A1 A4GALT S100A13 DYNLL2 ZBTB17 SPATA31G1 NOC2L RNF123 SNAPC2 COL9A3 PKN3 BRSK1 H3-3A PHACTR4 HLA-C TYRO3 SLC67A2 GJC1 TNS1 RNF44
AURKB APEX2 CEMIP2 SCO1 LOC389765 PTK7 CARD10 NTRK1 CLIP2 ZDHHC22 CEP126 TRH SLC43A1 SELENOO AXIN1 DDX11 CELSR3 SIRT7 NLRC5 CCDC137 DCAKD ADAMTS17 PRELID3A SGSM3 CORT
MFGE8 SH3TC1 GBA2 ALK PIF1 LUZP2 PRSS30P SFI1 HGC6.3 TGM5 EEIG1 DLX6-AS1 RFWD3 AMIGO1 ID3 NRSN2 TNIP1 MDM4 ABR PSD SH2B1 DNAJB5 ZC3H18 DGAT1 ZNF232
FAM114A2 GPS2 RAI1 NCKAP5L RAMP3 CRTC2 WNT10B MAPK7 ADCY3 ATF6B FASTKD4 PRAG1 PUS1 NOD1 INPP5E TLCD2 NDRG4 RILP TFEB C6 NXF1 KDELR3 NICN1 SLC7A14 PRSS53
TPRA1 SETD1A LOC100289230 ZNF668 ATXN7L3 MATR3 DBIL5P SHC3 SRR ZFTA GP6 HBEGF INPP5B DVL2 IMPA2 NAGS ZFP36 MAPK12 SIDT2 TBC1D28 VRK3 GRIPAP1 CTNS NASP LY6E
